# Resveratrol_LS 180

Organism: Homo sapiens
Source: Harmonizome dataset Tahoe Therapeutics Tahoe 100M Perturbation Atlas
Set type: drug perturbation
Association: gene-drug perturbation associations by differential expression of gene following drug perturbation
Measurement: gene expression by RNA-seq

Resveratrol perturbation in LS 180 cell line (Tahoe Therapeutics)

Increased expression (100):
- MUC6 (mucin 6, oligomeric mucus/gel-forming (gene/pseudogene))
- ATP1B1 (ATPase Na+/K+ transporting subunit beta 1)
- NALF1 (NALCN channel auxiliary factor 1)
- EZR (ezrin)
- GPRC5A (G protein-coupled receptor class C group 5 member A)
- NPSR1 (neuropeptide S receptor 1)
- VEGFA (vascular endothelial growth factor A)
- P4HA1 (prolyl 4-hydroxylase subunit alpha 1)
- FLNB (filamin B)
- FAT1 (FAT atypical cadherin 1)
- EMP1 (epithelial membrane protein 1)
- GRIN2B (glutamate ionotropic receptor NMDA type subunit 2B)
- TXNIP (thioredoxin interacting protein)
- MAML3 (mastermind like transcriptional coactivator 3)
- CALB1 (calbindin 1)
- PCBP2 (poly(rC) binding protein 2)
- PHLDA1 (pleckstrin homology like domain family A member 1)
- ANXA1 (annexin A1)
- BCAT1 (branched chain amino acid transaminase 1)
- PTPRK (protein tyrosine phosphatase receptor type K)
- ITGA6 (integrin subunit alpha 6)
- SERPINE2 (serpin family E member 2)
- CCNY (cyclin Y)
- MUC5AC (mucin 5AC, oligomeric mucus/gel-forming)
- FOS (Fos proto-oncogene, AP-1 transcription factor subunit)
- PSD3 (pleckstrin and Sec7 domain containing 3)
- PTEN (phosphatase and tensin homolog)
- NDRG1 (N-myc downstream regulated 1)
- GREB1L (GREB1 like retinoic acid receptor coactivator)
- KRT8 (keratin 8)
- RNF217 (ring finger protein 217)
- SLC5A3 (solute carrier family 5 member 3)
- PDE4D (phosphodiesterase 4D)
- GLS2 (glutaminase 2)
- ABHD2 (abhydrolase domain containing 2, acylglycerol lipase)
- SLC2A1 (solute carrier family 2 member 1)
- UGCG (UDP-glucose ceramide glucosyltransferase)
- MRPS6 (mitochondrial ribosomal protein S6)
- MUC17 (mucin 17, cell surface associated)
- DSPP (dentin sialophosphoprotein)
- SLC35F3 (solute carrier family 35 member F3)
- NCOR2 (nuclear receptor corepressor 2)
- MBNL1 (muscleblind like splicing regulator 1)
- CCSER1 (coiled-coil serine rich protein 1)
- AKAP13 (A-kinase anchoring protein 13)
- ZBTB20 (zinc finger and BTB domain containing 20)
- PTK2 (protein tyrosine kinase 2)
- PABPC1 (poly(A) binding protein cytoplasmic 1)
- PPARG (peroxisome proliferator activated receptor gamma)
- CEACAM5 (CEA cell adhesion molecule 5)
- ALCAM (activated leukocyte cell adhesion molecule)
- DIAPH2 (diaphanous related formin 2)
- BIRC6 (baculoviral IAP repeat containing 6)
- ANXA11 (annexin A11)
- TES (testin LIM domain protein)
- LRBA (LPS responsive beige-like anchor protein)
- TPM3 (tropomyosin 3)
- MAML2 (mastermind like transcriptional coactivator 2)
- UACA (uveal autoantigen with coiled-coil domains and ankyrin repeats)
- ZFP36L2 (ZFP36 like 2 zinc finger CCCH-type)
- RPL3 (ribosomal protein L3)
- ADD3 (adducin 3)
- AFF1 (ALF transcription elongation factor 1)
- PARD3B (par-3 family cell polarity regulator beta)
- RALGPS2 (Ral GEF with PH domain and SH3 binding motif 2)
- B2M (beta-2-microglobulin)
- ADAM9 (ADAM metallopeptidase domain 9)
- NEDD9 (neural precursor cell expressed, developmentally down-regulated 9)
- ARID1B (AT-rich interaction domain 1B)
- EGFR (epidermal growth factor receptor)
- GCC2 (GRIP and coiled-coil domain containing 2)
- PLCB4 (phospholipase C beta 4)
- KMT2C (lysine methyltransferase 2C)
- MMAB (metabolism of cobalamin associated B)
- ERRFI1 (ERBB receptor feedback inhibitor 1)
- EIF4A2 (eukaryotic translation initiation factor 4A2)
- PPP1R15A (protein phosphatase 1 regulatory subunit 15A)
- RABGAP1L (RAB GTPase activating protein 1 like)
- EEF1G (eukaryotic translation elongation factor 1 gamma)
- TMSB4X (thymosin beta 4 X-linked)
- EPHA2 (EPH receptor A2)
- IGF2BP2 (insulin like growth factor 2 mRNA binding protein 2)
- MUC13 (mucin 13, cell surface associated)
- FAM120A (family with sequence similarity 120 member A)
- HDGF (heparin binding growth factor)
- NFAT5 (nuclear factor of activated T cells 5)
- PTPRB (protein tyrosine phosphatase receptor type B)
- JUP (junction plakoglobin)
- PATJ (PATJ crumbs cell polarity complex component)
- TRIO (trio Rho guanine nucleotide exchange factor)
- RBFOX2 (RNA binding fox-1 homolog 2)
- MGAT5 (alpha-1,6-mannosylglycoprotein 6-beta-N-acetylglucosaminyltransferase)
- CLOCK (clock circadian regulator)
- PITPNC1 (phosphatidylinositol transfer protein cytoplasmic 1)
- FUT8 (fucosyltransferase 8)
- PACS1 (phosphofurin acidic cluster sorting protein 1)
- SLC35A3 (solute carrier family 35 member A3)
- SRGAP1 (SLIT-ROBO Rho GTPase activating protein 1)
- ANXA2 (annexin A2)
- LIMS1 (LIM zinc finger domain containing 1)

Decreased expression (100):
GAPDH, HSPA5, PTMA, SLC12A2, HSP90B1, TPT1, TMSB10, RNF43, SLC7A11, RPS6, H1-0, ONECUT3, RBM39, ACTG1, HSP90AA1, HSPD1, MDM2, TAF1D, RPLP1, KDM3A, ARL6IP1, CD44, RPLP2, FTL, PNISR,
RPL9, RRBP1, GMDS, CLTC, GOLGA4, RPL34, LUC7L3, RAB10, IER3, HMGB1, ARF1, HNRNPA2B1, EIF1, FTH1, GARS1, RAD21, HNRNPH1, RPS24, RAB1A, ANKRD11, OGA, DDX5, KLF5, CALM2, SPTBN1,
SENP5, AP3B1, RPS21, CANX, HNRNPAB, ETNK1, RPL5, ATP5F1B, TAX1BP1, NPM1, RPS19, HMGB2, ROCK2, EIF2S2, MAP3K2, RPL32, RPL23, MYL12B, HDLBP, CTNND1, YWHAB, TNS4, RPL11, IARS1, RPL35A,
RPS2, ABLIM1, NAP1L1, RPL38, JAK1, RBM25, B4GALT5, CCND1, RPS8, WDR45B, RPL8, UBE2H, TGFBR2, CENPF, TOP1, TUBB4B, HNRNPD, HNRNPU, ASNS, RPLP0, PRRC2C, SERPINB1, CTBP2, KIF5B, RESF1
